Gene set: BLM
Organism: Homo sapiens
Source: Harmonizome dataset CM4AI KOLF21J CRISPRi Gene Perturbation Atlas
Set type: gene perturbation
Association: gene-gene perturbation associations by differential expression of gene A following perturbation of gene B
Measurement: gene expression by RNA-seq
Bloom syndrome, RecQ helicase-like. The Bloom syndrome gene product is related to the RecQ subset of DExH box-containing DNA helicases and has both DNA-stimulated ATPase and ATP-dependent DNA helicase activities. Mutations causing Bloom syndrome delete or alter helicase motifs and may disable the 3'-5' helicase activity. The normal protein may act to suppress inappropriate recombination. [provided by RefSeq, Jul 2008] (NCBI Entrez Gene Database, 641)

Increased expression (293):
ZACN, SIRPB2, PAX3, SLC15A5, MSC, FAM86B2, GIMAP8, SLC23A1, SLC39A4, BIRC7, GCKR, TRPV3, GADL1, ABCG5, PEAR1, ZNF467, NR1H4, SLC5A1, MS4A4E, LIPH, HPCAL4, CYP2A13, CYP2E1, BTK, TEX13B,
ZFP57, ATG9B, PRSS41, NOXO1, C3orf22, PTGER2, C9orf152, RXRG, CFAP54, FAM9B, FIBCD1, NR4A2, KRTAP5-2, ALDH8A1, FGF8, TWIST2, NRSN1, HIGD1B, HIGD1C, KRTAP13-4, ITIH6, TNFSF9, OXCT2, FAM229A, CRIP2,
ACVRL1, SHE, CRYGN, MMP20, MMP28, AIRE, SPX, GSTT2, CRYAA, TNFSF4, ALDH1A2, ENPP6, DRC5, CRYZL2P-SEC16B, NECTIN4, SELE, CCER2, ALX1, TMPRSS5, MYEOV, GPR37L1, NGEF, KCND3, PRDM6, C4orf50,
FAM107A, LOC122539214, DEPP1, TEX53, LITAFD, FAM240A, DUSP13B, CIMAP1B, GREP1, SMIM43, OR52P1, TMEM272, SPACDR, RNF227, TRARG1, GPRASP3, PCDHGC4, HAL, FRK, PCDHB11, PCDHA8, CAPN14, IZUMO4, DNAI1, PLCXD3,
SPMAP2L, TBX21, SYCP1, GJA9, TMPRSS11F, TMPRSS11A, HLX, MAGEB2, ESM1, FGFBP1, GLIPR1L2, ZFP3, FOXI3, NPFF, MYOT, C1QL2, SLC9A2, ADGRG1, TLR6, KCNAB3, ANXA10, UGT2A3, UPK3B, TEKT2, PLGLB1,
PCDHGA4, PCDHGA5, CCDC27, TMIGD2, TMIGD3, IRGM, FZD1, POU3F2, AMER2, OR52K1, ITPKA, CYP2J2, DPRX, PATE1, POTEJ, IL11, LST1, SLITRK2, CBX8, PRM1, C11orf91, BTNL8, KLHL6, MYF6, SV2B,
CH25H, OXGR1, DNAH10, AQP3, NPIPB15, CRYBB3, PRSS54, TMEM187, CAMK2A, CNBD2, MAP3K19, QNG1, DCAF12L2, CLRN1, LCT, ALDH1A1, LOXL4, NLRP11, VWC2L, ZNF396, LAMB4, STOML3, RAB7B, TAS2R43, PGM5,
SPDYE2B, CACNG3, GALP, ABRA, MRGPRX3, DBH, MZB1, IRX1, TMEM255A, ALOX12B, SPINT4, POU5F2, CD80, GDPD4, CLCNKA, LY6G5C, LMOD1, NT5DC4, RBM20, USP35, EPHA10, P2RX1, ZBED6, C10orf90, DAPL1,
PLA2G2A, TMPRSS12, KLHL10, CSF1R, TMPPE, ATP10B, JPH3, ITM2B, ECI2, BCL11B, SENP3, RAMP2, GRIA3, LRRC4, KRT18, DYNLRB1, KLF10, PIGF, UBASH3B, FUNDC1, DES, OR2F1, BMI1, ITGB1BP2, TOB1,
CCNE1, ECM2, SCAPER, TSPAN9, EFNA1, ATP7A, FAT2, CER1, CLDN7, NCF2, B4GALT3, C1orf122, PLEKHH3, LETMD1, TMEM222, NADK, CBX7, ANKRD33B, KDM4C, PRMT5, PIGM, TBC1D19, ZNRF1, XRCC2, NVL,
RRP36, NDFIP2, SNX6, PLPPR1, SPEN, ZCWPW2, RPL27, PRSS23, SLC35D1, KIAA1191, P3H3, COG1, NKTR, NFYB, ZDBF2, VAMP4, ZRANB2, CDC25A, CNTROB, PSMA1, TSN, THAP1, YPEL2, SAR1B, ZNF365,
AURKC, TRNP1, ADRA1D, PCDH9, SERTAD1, KLK8, FOXL2NB, PRR14, CLDN18, BMP1, BMPER, ELP1, ST8SIA1, TNNT1, ACOT13, SUPT20H, KCNH8, SYNC

Decreased expression (131):
- AGPAT3 (1-acylglycerol-3-phosphate O-acyltransferase 3)
- PCDHB12 (protocadherin beta 12)
- GJB7 (gap junction protein beta 7)
- PDIK1L (PDLIM1 interacting kinase 1 like)
- SPIRE1 (spire type actin nucleation factor 1)
- AQP4 (aquaporin 4)
- VSIG1 (V-set and immunoglobulin domain containing 1)
- HSPA1L (heat shock protein family A (Hsp70) member 1 like)
- ZNF441 (zinc finger protein 441)
- PCDHA1 (protocadherin alpha 1)
- IGFL4 (IGF like family member 4)
- ALPK1 (alpha kinase 1)
- TECTA (tectorin alpha)
- EVC (EvC ciliary complex subunit 1)
- LRRCC1 (leucine rich repeat and coiled-coil centrosomal protein 1)
- WNT5A (Wnt family member 5A)
- ZNF536 (zinc finger protein 536)
- CD226 (CD226 molecule)
- GLYCTK (glycerate kinase)
- IRF4 (interferon regulatory factor 4)
- MFSD6L (major facilitator superfamily domain containing 6 like)
- C5orf58 (chromosome 5 open reading frame 58)
- KDM6B (lysine demethylase 6B)
- GJA5 (gap junction protein alpha 5)
- TPD52L2 (TPD52 like 2)
- ABCC3 (ATP binding cassette subfamily C member 3)
- GPRC6A (G protein-coupled receptor class C group 6 member A)
- PIERCE2 (piercer of microtubule wall 2)
- ABCC2 (ATP binding cassette subfamily C member 2)
- TMEM121B (transmembrane protein 121B)
- THAP7 (THAP domain containing 7)
- H2BC13 (H2B clustered histone 13)
- DDIT3 (DNA damage inducible transcript 3)
- H4C13 (H4 clustered histone 13)
- IGSF10 (immunoglobulin superfamily member 10)
- ZNF805 (zinc finger protein 805)
- SCARF1 (scavenger receptor class F member 1)
- TMEM175 (transmembrane protein 175)
- BEAN1 (brain expressed associated with NEDD4 1)
- VSTM1 (V-set and transmembrane domain containing 1)
- CFAP65 (cilia and flagella associated protein 65)
- PKD1L2 (polycystin 1 like 2 (gene/pseudogene))
- YBX1 (Y-box binding protein 1)
- OCA2 (OCA2 melanosomal transmembrane protein)
- CITED1 (Cbp/p300 interacting transactivator with ED-rich tail 1)
- GMIP (GEM interacting protein)
- NIPAL2 (NIPA like domain containing 2)
- ADGRB2 (adhesion G protein-coupled receptor B2)
- BLM (BLM RecQ like helicase)
- ACTB (actin beta)
- EPHB6 (EPH receptor B6)
- ZC2HC1C (zinc finger C2HC-type containing 1C)
- UBTD2 (ubiquitin domain containing 2)
- C9orf85 (chromosome 9 open reading frame 85)
- RNF157 (ring finger protein 157)
- IFRD2 (interferon related developmental regulator 2)
- STBD1 (starch binding domain 1)
- STXBP3 (syntaxin binding protein 3)
- PGM2L1 (phosphoglucomutase 2 like 1)
- ADGRE2 (adhesion G protein-coupled receptor E2)
- CAPN13 (calpain 13)
- NUP160 (nucleoporin 160)
- NLN (neurolysin)
- ERLEC1 (endoplasmic reticulum lectin 1)
- MCCC1 (methylcrotonyl-CoA carboxylase subunit 1)
- RAF1 (Raf-1 proto-oncogene, serine/threonine kinase)
- IGSF11 (immunoglobulin superfamily member 11)
- THOC6 (THO complex subunit 6)
- CFAP92 (cilia and flagella associated protein 92 (putative))
- PLBD1 (phospholipase B domain containing 1)
- ANO2 (anoctamin 2)
- CDK2AP1 (cyclin dependent kinase 2 associated protein 1)
- GLIS3 (GLIS family zinc finger 3)
- OSTM1 (osteoclastogenesis associated transmembrane protein 1)
- ATE1 (arginyltransferase 1)
- PDHB (pyruvate dehydrogenase E1 subunit beta)
- GTF2IRD2 (GTF2I repeat domain containing 2)
- SRRM2 (serine/arginine repetitive matrix 2)
- PDSS1 (decaprenyl diphosphate synthase subunit 1)
- NBPF3 (NBPF member 3)
- GIGYF1 (GRB10 interacting GYF protein 1)
- PCF11 (PCF11 cleavage and polyadenylation factor subunit)
- EPHB1 (EPH receptor B1)
- TAP1 (transporter 1, ATP binding cassette subfamily B member)
- AGPAT4 (1-acylglycerol-3-phosphate O-acyltransferase 4)
- ANAPC15 (anaphase promoting complex subunit 15)
- FBXL14 (F-box and leucine rich repeat protein 14)
- KIF25 (kinesin family member 25)
- EMX1 (empty spiracles homeobox 1)
- STT3A (STT3 oligosaccharyltransferase complex catalytic subunit A)
- PEX6 (peroxisomal biogenesis factor 6)
- KMT2A (lysine methyltransferase 2A)
- RBFA (ribosome binding factor A)
- CYREN (cell cycle regulator of NHEJ)
- KCTD3 (potassium channel tetramerization domain containing 3)
- TBL2 (transducin beta like 2)
- ADAMTS7 (ADAM metallopeptidase with thrombospondin type 1 motif 7)
- STRN3 (striatin 3)
- ZNF207 (zinc finger protein 207)
- NKAIN2 (sodium/potassium transporting ATPase interacting 2)
- TERT (telomerase reverse transcriptase)
- SULT1C2 (sulfotransferase family 1C member 2)
- MAMSTR (MEF2 activating motif and SAP domain containing transcriptional regulator)
- FAAH (fatty acid amide hydrolase)
- SCUBE1 (signal peptide, CUB domain and EGF like domain containing 1)
- CKAP2 (cytoskeleton associated protein 2)
- TET2 (tet methylcytosine dioxygenase 2)
- MAP3K1 (mitogen-activated protein kinase kinase kinase 1)
- DNAJB11 (DnaJ heat shock protein family (Hsp40) member B11)
- GGA1 (golgi associated, gamma adaptin ear containing, ARF binding protein 1)
- PLEKHA4 (pleckstrin homology domain containing A4)
- FSD1 (fibronectin type III and SPRY domain containing 1)
- FAM13A (family with sequence similarity 13 member A)
- CPEB4 (cytoplasmic polyadenylation element binding protein 4)
- LOXL3 (lysyl oxidase like 3)
- MTF2 (metal response element binding transcription factor 2)
- NCKAP5 (NCK associated protein 5)
- SFI1 (SFI1 centrin binding protein)
- DYNC2LI1 (dynein cytoplasmic 2 light intermediate chain 1)
- CYB5R5 (cytochrome b5 reductase 5 (putative))
- GCLM (glutamate-cysteine ligase modifier subunit)
- SYT2 (synaptotagmin 2)
- AMBRA1 (autophagy and beclin 1 regulator 1)
- SNRNP40 (small nuclear ribonucleoprotein U5 subunit 40)
- ZFP14 (ZFP14 zinc finger protein)
- KLF3 (KLF transcription factor 3)
- C1orf198 (chromosome 1 open reading frame 198)
- CAMK1D (calcium/calmodulin dependent protein kinase ID)
- DYRK1A (dual specificity tyrosine phosphorylation regulated kinase 1A)
- MISFA (mitochondrial sheath formation associated)
- CIC (capicua transcriptional repressor)
